Organism: Homo sapiens
Source: CM4AI KOLF21J CRISPRi Gene Perturbation Atlas, Harmonizome

Up-regulated genes (258):
RPS6KC1, OR51G2, NPIPB2, PPP2R2D, OR8H1, CCNB3, UBXN10, SNTN, PRADC1, MYOC, VWA3A, BNIP5, RNF215, GMCL2, DEFB124, SPINK13, ARSA, DHRS2, SOX18, ITIH2, ADCY2, ZAP70, GOLGA8Q, TFAP2A, CA5A,
PRDM13, OR2B6, RUFY4, CDHR3, HORMAD1, SP100, USH1G, ACYP1, PSD2, SLC10A5, GCSAM, CPNE6, SLC9C1, PAGE2B, OR6J1, TMEM156, TRAPPC2L, IL37, ANKRD20A1, RPS19, FCGR2A, HIC1, C8orf90, VCPKMT, CR2,
CBY3, MMP25, HEPACAM2, TNNI2, SLC39A12, DIO3, OR2A5, ABCB11, SCNN1G, TMEM217, NT5C1B, FAM90A1, ZNF132, TAF9B, PPDPFL, GPX5, MLF1, SLC34A3, DEUP1, GDF6, BMPR2, C2CD4A, SOX14, MRAP, BORA,
TMEM238L, SBSN, SPHKAP, CIITA, CTXN2, FABP12, PLB1, OXER1, IL22RA1, IGIP, MUCL1, FSHR, CYP3A4, DEFB131B, FAM228A, DYNC1LI2, FARS2, ICAM5, SMIM38, SLC46A2, NOXO1, TIMM10, BMX, CPN2, LGALS14,
CXCL2, MGAT4D, LASP1, REELD1, ZNF280D, CRTAM, UBE2U, PPM1E, ERAP2, CD180, SEPTIN8, RIPK3, ZNF346, SLC2A7, HTR4, OTUD6A, PALLD, KRT81, ZNF646, PAX5, LOC728743, TOPAZ1, GPR37L1, NEURL3, LHFPL7,
DNASE2B, PSCA, C1orf141, PRL, ELAVL2, OR51I2, CFAP45, CDKN2A, NHS, HTR1B, PPP1R3A, H1-8, SAMD11, CCDC17, PBOV1, LRRC73, HLX, CEACAM20, PLVAP, C9orf152, RSPO3, DNASE1L2, PMF1, TMLHE, CERS6,
TMEM178A, GPRC5A, PFKFB1, SLX1B, DUSP23, SLC9C2, RSPO4, PATL1, NXF2B, NBAS, MR1, NMUR2, S100A14, TNFSF15, RERGL, ITGA8, GYPC, PABPC1L2A, GCOM1, CSF3R, COQ10B, SPAAR, GTF2A1L, ASB15, KIAA1755,
ISM2, OPRK1, VMA21, GOLGA6C, HMX1, GPR55, CAPN8, WFDC11, SLC22A14, PIK3R6, MAB21L1, KHDC3L, ALAS2, CALHM5, DUSP10, KCNA7, SHOX2, CLCA1, NR1I3, SPON2, MAP3K7CL, SLC52A1, ZNF770, DPY19L1, INSRR,
LY6L, ADAMTS9, SH3GL1, CITED1, NTF4, GLYATL1, WDFY4, ERCC6, TP63, IRAG2, TFPI, ST6GALNAC5, DLEU7, CRACDL, GRXCR1, LRRC72, SLCO6A1, OSBPL6, OSGIN1, YAE1, PGA3, LCP2, GDPD3, CD52, CMTM5,
PATE1, NFE2L1, TEX36, SIGLECL1, CLIP3, HRG, SLFN12L, NLRP9, TRAFD1, SNX5, OR2D3, PSMC3, OR5P3, H1-2, NLRP14, PRSS41, METTL21C, BSND, SCRG1, C9orf85, UBR1, RNF169, TYRP1, AGTR1, DES,
TOM1L2, DHRS9, GLOD5, SMIM41, RBP4, AQP1, COL15A1, AGR2

Silenced gene: ZNF773
